# Esmolol (hydrochloride)_SW48

Organism: Homo sapiens
Source: Harmonizome dataset Tahoe Therapeutics Tahoe 100M Perturbation Atlas
Set type: drug perturbation
Association: gene-drug perturbation associations by differential expression of gene following drug perturbation
Measurement: gene expression by RNA-seq

Esmolol (hydrochloride) perturbation in SW48 cell line (Tahoe Therapeutics)

Increased expression (100):
- SLC2A1 (solute carrier family 2 member 1)
- EGR1 (early growth response 1)
- HSP90AA1 (heat shock protein 90 alpha family class A member 1)
- EGFR (epidermal growth factor receptor)
- HSPA8 (heat shock protein family A (Hsp70) member 8)
- ATXN1 (ataxin 1)
- ACTG1 (actin gamma 1)
- RCOR1 (REST corepressor 1)
- AREG (amphiregulin)
- LAMA4 (laminin subunit alpha 4)
- RPL3 (ribosomal protein L3)
- FHL2 (four and a half LIM domains 2)
- RPS2 (ribosomal protein S2)
- PHLDA1 (pleckstrin homology like domain family A member 1)
- FAT1 (FAT atypical cadherin 1)
- RPS6 (ribosomal protein S6)
- SRRM2 (serine/arginine repetitive matrix 2)
- MPRIP (myosin phosphatase Rho interacting protein)
- CCSER1 (coiled-coil serine rich protein 1)
- EEF2 (eukaryotic translation elongation factor 2)
- NR4A1 (nuclear receptor subfamily 4 group A member 1)
- P4HB (prolyl 4-hydroxylase subunit beta)
- NCEH1 (neutral cholesterol ester hydrolase 1)
- ITGA2 (integrin subunit alpha 2)
- GAPDH (glyceraldehyde-3-phosphate dehydrogenase)
- SEPTIN9 (septin 9)
- NR4A2 (nuclear receptor subfamily 4 group A member 2)
- SGMS2 (sphingomyelin synthase 2)
- MACF1 (microtubule actin crosslinking factor 1)
- YAP1 (Yes1 associated transcriptional regulator)
- ZSWIM6 (zinc finger SWIM-type containing 6)
- CPOX (coproporphyrinogen oxidase)
- NTSR1 (neurotensin receptor 1)
- SMAD3 (SMAD family member 3)
- CTSB (cathepsin B)
- CLIP2 (CAP-Gly domain containing linker protein 2)
- ZFP36L1 (ZFP36 like 1 zinc finger CCCH-type)
- SYNE2 (spectrin repeat containing nuclear envelope protein 2)
- HMGA2 (high mobility group AT-hook 2)
- OSBPL10 (oxysterol binding protein like 10)
- MGAT5 (alpha-1,6-mannosylglycoprotein 6-beta-N-acetylglucosaminyltransferase)
- AKAP13 (A-kinase anchoring protein 13)
- LOC112694756 (uncharaterized LOC112694756)
- POTEF (POTE ankyrin domain family member F)
- ACTN4 (actinin alpha 4)
- EZR (ezrin)
- EPHA2 (EPH receptor A2)
- SGPP2 (sphingosine-1-phosphate phosphatase 2)
- DOCK5 (dedicator of cytokinesis 5)
- NUP50 (nucleoporin 50)
- VMP1 (vacuole membrane protein 1)
- GBE1 (1,4-alpha-glucan branching enzyme 1)
- SIPA1L1 (signal induced proliferation associated 1 like 1)
- RPS12 (ribosomal protein S12)
- ZHX2 (zinc fingers and homeoboxes 2)
- EFNB2 (ephrin B2)
- POLR2A (RNA polymerase II subunit A)
- HIVEP2 (HIVEP zinc finger 2)
- BRD2 (bromodomain containing 2)
- RABGEF1 (RAB guanine nucleotide exchange factor 1)
- ZNRF3 (zinc and ring finger 3)
- BCL2L1 (BCL2 like 1)
- FLNA (filamin A)
- NAALADL2 (N-acetylated alpha-linked acidic dipeptidase like 2)
- MIDEAS (mitotic deacetylase associated SANT domain protein)
- APLP2 (amyloid beta precursor like protein 2)
- EEF1A1 (eukaryotic translation elongation factor 1 alpha 1)
- SLC12A2 (solute carrier family 12 member 2)
- SORL1 (sortilin related receptor 1)
- EIF4B (eukaryotic translation initiation factor 4B)
- HILPDA (hypoxia inducible lipid droplet associated)
- MCL1 (MCL1 apoptosis regulator, BCL2 family member)
- PABPC1 (poly(A) binding protein cytoplasmic 1)
- MYH9 (myosin heavy chain 9)
- RPS8 (ribosomal protein S8)
- VCL (vinculin)
- RAD51B (RAD51 paralog B)
- KITLG (KIT ligand)
- LOC102724023 (glutamine amidotransferase class 1 domain containing 3B)
- TGFBR2 (transforming growth factor beta receptor 2)
- HSP90AB1 (heat shock protein 90 alpha family class B member 1)
- GATAD2A (GATA zinc finger domain containing 2A)
- ANXA2 (annexin A2)
- DSCAM (DS cell adhesion molecule)
- SEMA3B (semaphorin 3B)
- AXIN2 (axin 2)
- TNS3 (tensin 3)
- FOS (Fos proto-oncogene, AP-1 transcription factor subunit)
- BIRC3 (baculoviral IAP repeat containing 3)
- FAM120A (family with sequence similarity 120 member A)
- PCBP2 (poly(rC) binding protein 2)
- SAMD4A (sterile alpha motif domain containing 4A)
- TSC22D2 (TSC22 domain family member 2)
- ANKRD17 (ankyrin repeat domain 17)
- ARIH1 (ariadne RBR E3 ubiquitin protein ligase 1)
- MPP2 (MAGUK p55 scaffold protein 2)
- FTH1 (ferritin heavy chain 1)
- NR4A3 (nuclear receptor subfamily 4 group A member 3)
- RPL27 (ribosomal protein L27)
- SPATA13 (spermatogenesis associated 13)

Decreased expression (100):
- CD55 (CD55 molecule (Cromer blood group))
- TMSB10 (thymosin beta 10)
- HSPA5 (heat shock protein family A (Hsp70) member 5)
- FERMT1 (FERM domain containing kindlin 1)
- PTMA (prothymosin alpha)
- RPS24 (ribosomal protein S24)
- CD36 (CD36 molecule (CD36 blood group))
- SERINC5 (serine incorporator 5)
- HDAC2 (histone deacetylase 2)
- OXR1 (oxidation resistance 1)
- TXNRD1 (thioredoxin reductase 1)
- LMO7 (LIM domain 7)
- RPL32 (ribosomal protein L32)
- RPLP1 (ribosomal protein lateral stalk subunit P1)
- NEK7 (NIMA related kinase 7)
- SCD (stearoyl-CoA desaturase)
- MTAP (methylthioadenosine phosphorylase)
- RPL35A (ribosomal protein L35a)
- AOPEP (aminopeptidase O (putative))
- LRP8 (LDL receptor related protein 8)
- IER3 (immediate early response 3)
- UBE3C (ubiquitin protein ligase E3C)
- CLTC (clathrin heavy chain)
- THOC2 (THO complex subunit 2)
- MARK3 (microtubule affinity regulating kinase 3)
- HPGD (15-hydroxyprostaglandin dehydrogenase)
- HNRNPH1 (heterogeneous nuclear ribonucleoprotein H1)
- OSBPL3 (oxysterol binding protein like 3)
- NPEPPS (aminopeptidase puromycin sensitive)
- GOLGA4 (golgin A4)
- BIRC6 (baculoviral IAP repeat containing 6)
- NEMF (nuclear export mediator factor)
- CALM2 (calmodulin 2)
- PALS2 (protein associated with LIN7 2, MAGUK p55 family member)
- PAN3 (poly(A) specific ribonuclease subunit PAN3)
- HNRNPU (heterogeneous nuclear ribonucleoprotein U)
- KLF5 (KLF transcription factor 5)
- RBM25 (RNA binding motif protein 25)
- ANAPC5 (anaphase promoting complex subunit 5)
- FRAS1 (Fraser extracellular matrix complex subunit 1)
- MARCHF6 (membrane associated ring-CH-type finger 6)
- DSG2 (desmoglein 2)
- CCND1 (cyclin D1)
- AVL9 (AVL9 cell migration associated)
- ANLN (anillin, actin binding protein)
- MATR3 (matrin 3)
- KRT18 (keratin 18)
- HSP90B1 (heat shock protein 90 beta family member 1)
- TOMM20 (translocase of outer mitochondrial membrane 20)
- RPL31 (ribosomal protein L31)
- KLF3 (KLF transcription factor 3)
- RPL34 (ribosomal protein L34)
- TBL1XR1 (TBL1X/Y related 1)
- HIBADH (3-hydroxyisobutyrate dehydrogenase)
- LMAN1 (lectin, mannose binding 1)
- NAP1L1 (nucleosome assembly protein 1 like 1)
- PERP (p53 apoptosis effector related to PMP22)
- RSL1D1 (ribosomal L1 domain containing 1)
- CLASP2 (cytoplasmic linker associated protein 2)
- TMOD3 (tropomodulin 3)
- RPL4 (ribosomal protein L4)
- RRBP1 (ribosome binding protein 1)
- IPO5 (importin 5)
- CTDSPL (CTD small phosphatase like)
- LAMC2 (laminin subunit gamma 2)
- ANXA1 (annexin A1)
- SRGAP1 (SLIT-ROBO Rho GTPase activating protein 1)
- TKT (transketolase)
- SERPINB1 (serpin family B member 1)
- ATXN10 (ataxin 10)
- COG5 (component of oligomeric golgi complex 5)
- KRT8 (keratin 8)
- ARF1 (ARF GTPase 1)
- UBE2K (ubiquitin conjugating enzyme E2 K)
- VDAC1 (voltage dependent anion channel 1)
- CCT4 (chaperonin containing TCP1 subunit 4)
- LRPPRC (leucine rich pentatricopeptide repeat containing)
- TNPO1 (transportin 1)
- HSD17B12 (hydroxysteroid 17-beta dehydrogenase 12)
- PTPN11 (protein tyrosine phosphatase non-receptor type 11)
- COPB2 (coat protein complex I subunit beta 2)
- DNAJC2 (DnaJ heat shock protein family (Hsp40) member C2)
- SLC25A36 (solute carrier family 25 member 36)
- PGK1 (phosphoglycerate kinase 1)
- EIF3E (eukaryotic translation initiation factor 3 subunit E)
- NIPSNAP2 (nipsnap homolog 2)
- GARS1 (glycyl-tRNA synthetase 1)
- KPNB1 (karyopherin subunit beta 1)
- FAM3C (FAM3 metabolism regulating signaling molecule C)
- TDRD3 (tudor domain containing 3)
- NFXL1 (nuclear transcription factor, X-box binding like 1)
- KDM3A (lysine demethylase 3A)
- GTF2I (general transcription factor IIi)
- EIF1 (eukaryotic translation initiation factor 1)
- TFRC (transferrin receptor)
- ST13 (ST13 Hsp70 interacting protein)
- PPFIBP1 (PPFIB scaffold protein 1)
- MYO6 (myosin VI)
- OGA (O-GlcNAcase)
- ARPP19 (cAMP regulated phosphoprotein 19)
